LJP005 MCF10A 24H-geldanamycin-10
Homo sapiens, Enrichr library LINCS L1000 Chem Pert

Set type: genes differentially expressed after treatment with a drug or compound
Resource: https://clue.io/

Up-regulated or higher (121):
COL14A1 GSTM3 S100A4 LTBP1 HSPA2 ZNF91 ABCG2 ITM2C FBLN1 IDS CES1 CYB5R1 CCPG1 PLPP3 FOXO4 CCL5 H2AC6 RCN1 AKR1B10 H1-2 COL21A1 CST1 NUCB2 COL1A2 BLNK
YPEL5 CBLB SYNE2 STC1 SYNM FCGBP FTH1 SELENBP1 WFDC2 SYNE3 SULT1A1 CA12 AOC1 MAGEA3 SERPINB4 SCYL3 F13A1 NR3C1 CYFIP2 SEMA3C TF UCP2 KRT19 KCNJ2 TRIM22
ARHGEF12 AKR1C1 ATP9A FUCA1 PBXIP1 P4HTM MDK ABHD4 AKAP9 TXNIP HBB RUNX1T1 TFAP2A PLCB1 C1QB RBP4 TMT1A UCHL1 MATN2 IGFBP5 IRF9 ERBB2 C1orf54 LOC100272216 BTG2
SQSTM1 GPNMB JAM3 APOD MAOB AQP1 NUPR1 TRAC SELENOP IL2RB CLU DEFB1 CFD AKR1C2 HMOX1 AGR2 ERBB4 RASGRP1 DUSP1 GLUL PTN KYNU CRYAB BNIP3L CPA3
GSN IFITM1 PIK3R3 DHRS3 EFHD1 DSP MAP1A TSKU PRSS23 DCN GABARAPL1 GOLGB1 DST AKR1C3 S100P QPRT IGSF1 HLA-DQA1 GPX3 IGFBP3 PDCD4

Down-regulated or lower (67):
- ABCE1 (ATP binding cassette subfamily E member 1)
- ACTN1 (actinin alpha 1)
- ADRB2 (adrenoceptor beta 2)
- ALDH1A3 (aldehyde dehydrogenase 1 family member A3)
- ANXA3 (annexin A3)
- BIRC5 (baculoviral IAP repeat containing 5)
- C1orf116 (chromosome 1 open reading frame 116)
- CALD1 (caldesmon 1)
- CBFB (core-binding factor subunit beta)
- CCN1 (cellular communication network factor 1)
- CCNA2 (cyclin A2)
- CCND1 (cyclin D1)
- CDC20 (cell division cycle 20)
- CDC25A (cell division cycle 25A)
- CDK1 (cyclin dependent kinase 1)
- DDX21 (DExD-box helicase 21)
- DNAJC9 (DnaJ heat shock protein family (Hsp40) member C9)
- DUSP6 (dual specificity phosphatase 6)
- EIF5A (eukaryotic translation initiation factor 5A)
- EMP1 (epithelial membrane protein 1)
- EMX2 (empty spiracles homeobox 2)
- ENO1 (enolase 1)
- EREG (epiregulin)
- EZH2 (enhancer of zeste 2 polycomb repressive complex 2 subunit)
- F3 (coagulation factor III, tissue factor)
- FABP5 (fatty acid binding protein 5)
- FEN1 (flap structure-specific endonuclease 1)
- FJX1 (four-jointed box kinase 1)
- FOSL1 (FOS like 1, AP-1 transcription factor subunit)
- GRPEL1 (GrpE like 1, mitochondrial)
- IGFBP2 (insulin like growth factor binding protein 2)
- ITGA6 (integrin subunit alpha 6)
- JPT1 (Jupiter microtubule associated homolog 1)
- KIF14 (kinesin family member 14)
- KLK10 (kallikrein related peptidase 10)
- LBR (lamin B receptor)
- MCM6 (minichromosome maintenance complex component 6)
- MELK (maternal embryonic leucine zipper kinase)
- MYC (MYC proto-oncogene, bHLH transcription factor)
- NOLC1 (nucleolar and coiled-body phosphoprotein 1)
- NOP16 (NOP16 nucleolar protein)
- NOP56 (NOP56 ribonucleoprotein)
- NPM3 (nucleophosmin/nucleoplasmin 3)
- NUP85 (nucleoporin 85)
- PAICS (phosphoribosylaminoimidazole carboxylase and phosphoribosylaminoimidazolesuccinocarboxamide synthase)
- PCNA (proliferating cell nuclear antigen)
- PFKP (phosphofructokinase, platelet)
- PHLDA1 (pleckstrin homology like domain family A member 1)
- PLK1 (polo like kinase 1)
- PNP (purine nucleoside phosphorylase)
- PRPS1 (phosphoribosyl pyrophosphate synthetase 1)
- PRSS2 (serine protease 2)
- PSPH (phosphoserine phosphatase)
- PUS7 (pseudouridine synthase 7)
- QDPR (quinoid dihydropteridine reductase)
- RANBP1 (RAN binding protein 1)
- RFC3 (replication factor C subunit 3)
- RRM2 (ribonucleotide reductase regulatory subunit M2)
- SERPINE1 (serpin family E member 1)
- SNAI2 (snail family transcriptional repressor 2)
- SRM (spermidine synthase)
- TGFBI (transforming growth factor beta induced)
- THBS1 (thrombospondin 1)
- TMEM158 (transmembrane protein 158)
- TNFRSF12A (TNF receptor superfamily member 12A)
- TUBA4A (tubulin alpha 4a)
- ZWINT (ZW10 interacting kinetochore protein)
